Organism: Homo sapiens
Source: Enrichr library RNAseq Automatic GEO Signatures Human
Set type: genes differentially expressed between conditions of a GEO RNA-seq study

Up-regulated or higher (250):
UTP3, PGBD1, ABCB6, CYP2U1, COX20, GCC1, TUFT1, TRMT5, ZNF287, S1PR3, NANOS1, CITED1, SDCBP, ARL4D, COQ10A, MOCS3, DYRK3, USP38, ACAD8, FAM53C, RHOB, CDKN2B, ETFRF1, NAA30, CYP1A1,
CSRNP2, ABHD15, CLBA1, FAM219B, NMD3, PCYOX1L, AHNAK, TSPYL2, SNAI1, PLPP5, ELL3, HAS3, CRLF1, LBH, B2M, TMEM177, THAP10, NAMPTP1, HILPDA, GTF2B, NFKBIE, RP11-564D11.3, MCEE, TMEM38A, ACADVL,
NUDT11, CLCF1, KCTD11, PIGW, ELOVL4, RNF139, CBY1, PIM2, MTRNR2L10, DLL4, ADAMTS1, TSPYL1, CEBPA, PLK2, EGLN3, MRFAP1L1, RPLP1P6, BHLHE41, ZNF10, DEPDC7, TUBA5P, GPN2, ARL6IP1, RND1, ZNF440,
PITHD1, SAT1, CDADC1, APLN, RETSAT, GLA, LRTM3, UAP1, NPPC, SERPINI1, RFPL3S, PHETA2, SOD2, CFAP184, RBM48, TMEM150A, HEXIM1, MYD88, SLC25A51, NEU1, ETS2, C9orf152, H4C14, AOC3, SDC4,
IFI27, CDKN2D, MRPL44, CHCHD7, TUBA4A, MAD2L1BP, CCN2, FOXC1, MGAT2, TGFB3, ERAP2, SYS1, PGRMC1, NUDT10, NUDT6, HPS6, FAM43A, NGFR, HAP1, CMB9-22P13.1, VAMP1, MYLIP, ZNF576, NR4A3, ZNF286B,
GBA2, TMX4, TBCC, TYW2, FKBPL, TENT5C, ZNF281, CCDC160, SPR, HLA-E, DNAJA4, TP53INP2, SKIL, RTL10, PGF, CTSB, UCN2, PHETA1, FOSB, ZNF816, RBM45, RNF19B, ZCCHC12, NRIP3, TM2D2,
KRABD5, ERFE, SBSN, TPBG, SETD6, PDHX, LRRC4, ALG2, NXF1, CRISPLD2, TMEM203, NABP1, ZNF552, SMCO1, CCN1, LRRTM2, ZNF878, MTRF1L, AHNAK2, ZNF211, STC1, DLX2, FZD4, OVGP1, TCP10L,
ZNF425, RGS2, NR4A2, MOB3C, FRAT2, DNAJC9, SLC10A6, C18orf54, SEPHS2, ANGPTL2, MARCHF9, HBEGF, NAP1L5, IRF1, MTNAP1, NUDT17, PDP2, SGK1, EID2, ZNF850, RANBP6, RHOV, MBD4, ATRIP, SLC25A28,
CA2, PURG, CTSV, GSPT2, RNF103, TWNK, DR1, TP53I3, CCDC184, S100A13, SPRYD4, LPAR6, HAUS3, ZBTB9, MCAM, ZBED8L, OAT, VWA5A, UBE2D1, USP27X, GLT8D1, SKIDA1, TRMT10C, CRABP2, C1orf216,
GADD45B, ZNF263, ZNF563, MAFB, FASTKD5, PSME2, STARD5, SMG8, TAP1, RUNDC1, RSRP1, MOAP1, RRAGA, NFKBIA, CPLX4, UNC119B, AMACR, TMEM243, CDO1, ZNF426, HPX, AGBL3, TEX14, USF1, BRD2

Down-regulated or lower (250):
AC093616.4 ACACA ADGRB1 ADGRB3 ADGRG1 ADGRL3 AFAP1 AGAP1 AGO2 ANKRD11 ANKS1A AP2A2 AP3D1 APBA2 ARHGAP35 ARHGEF10 ARHGEF10L ARHGEF7 ARID1B ARNT2 ARRB1 ASAP1 ASAP2 ATP11A BCR
BRD4 C1orf21 CACNB2 CACNG4 CADM2 CAMK1D CAP2 CARM1 CASK CDH4 CDK14 CDKAL1 CDYL CELF2 CHLSN CHST11 CLASP1 CLEC16A CLIP2 CORO2B CPNE2 CRACD CREBBP CSTPP1 CTBP1
CTBP2 CTIF CTNND2 DAB2IP DCLK2 DENND1A DHRSX DIAPH2 DIP2C DLG1 DNM2 DOCK1 DOCK4 DPP6 DPYD DYM EEFSEC EGFR EHMT1 EIF4G3 EPHA3 EPN2 EPS15L1 ERC1 EXOC4
EYA2 FAM193A FAM20C FAM53B FHOD3 FNDC3B FOXK2 FRMD4A FYN GAB2 GAK GAS1 GAS7 GLI2 GMDS GNAO1 GNAQ GPC6 GPHN GRAMD4 GRID1 GRIK3 GRIK4 GSE1 GTF2IRD1
HDAC4 HLCS HPCAL1 IGF1R INPP4B INPP5A IQSEC1 JARID2 JAZF1 KAZN KCND3 KCNIP1 KDM4B KDM4C KDM6A KLHL29 KSR1 LARGE1 LDLRAD3 LHFPL3 LRP5 MAD1L1 MAGI2 MAML2 MAN1C1
MAP4 MCF2L MEGF11 MGAT5 MICAL3 MLLT10 MRTFA MSI2 MSRA MT-ND3 MTCL2 MVB12B NAV1 NAV2 NCK2 NCOR2 NEDD4L NEK6 NFIA NFIC NFIX NLGN1 NLGN3 NLGN4X NPAS2
NPAS3 NPHP4 NTN1 NTRK3 NXN OSBP2 PCBP3 PCCA PDE10A PEMT PEPD PEX14 PHF2 PHF21B PHLPP1 PIP5K1C PITPNC1 PLCB1 PLCB4 PREX1 PRKCA PRRC2B PSD3 PTK2 PTPRD
PTPRE PTPRG PTPRK PUM1 QKI R3HDM2 RASA3 RGS12 ROR1 RPS6KA2 RXRA SBF2 SEPTIN9 SETBP1 SFMBT2 SH3BP2 SH3BP4 SH3RF3 SIPA1L1 SIPA1L3 SKI SLC39A11 SMG6 SMYD3 SNX29
SORL1 SOX6 SPATA6 SRGAP2 SRGAP3 SRPK2 SSBP2 SSBP3 ST3GAL3 TACC2 TAF4 TAFA5 TANC1 TBC1D16 TBC1D22A TBC1D5 TBL1X TCF3 TEAD1 TIAM1 TLK1 TMEM131 TMEM178B TNRC18 TNS1
TP73 TRAK1 TRAPPC9 TRERF1 TSPAN9 TTC28 TTC7B TTLL5 TTYH3 UBE2E2 UBE4B USP32 VAC14 VAV2 WDR70 WWP2 XYLT1 ZC3H3 ZCCHC24 ZDHHC14 ZFAND3 ZMIZ1 ZMYND8 ZNF532 ZNF609

Set: Sox2-Dependent Circuit Drives Glioblastoma GSE58345 1
Study: GSE58345
